GRIN3A knockdown 96h MCF7
Homo sapiens, Enrichr library L1000 Kinase and GPCR Perturbations

Set type: genes differentially expressed after knockdown, knockout, mutation or overexpression of the named gene
Resource: https://clue.io/

Up-regulated or higher (300):
KANSL3, MIA2, LGALS8, CCPG1, PODNL1, RBM7, COX7A2L, H4C4, EPS15L1, FARS2, OCRL, STXBP1, PDHX, KLRC4, UBA52, GAPDHS, MYO1E, CAPN2, CCDC30, DUSP21, MRPS15, FAM106A, RPL7, TPM4, HRH1,
OR11A1, REPS1, CIDEA, MYEF2, CARF, NPY2R, CD80, PDPK1, RAB14, DHX32, SYT13, AVPR2, SMAD5-AS1, COX7A2, TSC22D3, CCDC82, DCAF4, GPX5, FH, P2RX6, PLEKHF1, KRTAP5-9, PCSK1N, DLG3, NPHP4,
GABBR2, ITGB1BP1, TIMM17A, HOXB8, CIAPIN1, CEACAM5, KLHDC3, CACNA2D3, GABRB2, ASAH1, ZKSCAN8, CDH7, PDIA2, NPC1, KTN1, PPM1B, APP, LYRM1, ARL1, LMAN2, DNAJB14, NOLC1, SLAMF8, NOL9, OR12D3,
MCAM, HIGD1B, PAX8, TRPC4, ADAM15, GJA5, TRIM2, FEV, MRPS14, SLCO2B1, BYSL, CFAP45, LOC100505960, CEP295, ORC5, NDUFAF3, CLOCK, RAB11FIP3, MYO7A, BZW2, PC, DHX29, MYO16, POM121L2, LAMP5,
CMKLR2, KRT16, SLC2A11, ANGEL2, UPK1A, ALDOC, LRRC37A3, LIAS, TPSD1, GATAD2A, ARFGAP3, PYGO1, CTRB2, OR2C1, THOC2, CNR1, CATSPERG, TBP, EPB41L4A, KIAA1549L, DYNC1LI2, PAWR, BEGAIN, LDHAL6B, PLA2G7,
GJD2, STAT5A, FOLH1B, METTL9, CDC14A, CD1A, CYRIB, SYCE1L, GNA14, TRAPPC2L, CIDEB, MMP27, DCUN1D4, SCARB1, BIRC7, COBLL1, CCT8, ZMAT5, ZNF345, TMEM59L, GFOD3P, TGFA, ZC3H7B, ZNF512B, OLA1,
BMP6, PRKG2, TLL1, ANXA2P3, TAS2R10, LRAT, TSPAN12, FKBP14, PPP2R2B, DTX3, ATXN7L3B, FBXW10B, BLK, CAMK4, AKR1C1, RPL27, PCDHGA8, CBX6, RBKS, UBAP2L, SYNGR4, RAB4A, SMARCA2, RWDD2A, HLA-F-AS1,
HIRIP3, ROBO4, ANXA11, PPP1R2, GORASP2, MTMR7, ODC1, BRINP2, TBCA, TGM2, SCNM1, PTCD2, FFAR2, ZBED4, ANKRD11, STK39, LAP3, PTPRO, MBTD1, SERPINB7, SNRPB2, FAM50B, FCGR1BP, MAST1, PER1,
BBIP1, FOXK2, IFT122, DAPP1, CNKSR2, KRT13, ANKRD7, HMGA1, TOGARAM1, NUCB2, TOM1L2, FRAS1, TACR1, FOLH1, EFCC1, ADCY2, THNSL1, CLEC7A, ATP5ME, TMEM53, KRIT1, ECD, IFNA21, ATG16L1, EPB41,
NSUN7, CDK7, GPATCH4, CUL5, TTI1, SLC6A7, ACOX3, ENY2, FCGR2C, GOSR2, COG2, CCDC177, MTCL2, WDR73, CA5BP1, SLC35E1, MAML3, ATP11A, CFAP46, TRAPPC11, STAM2, ZNF451, CARMIL1, GMFG, PRPF40A,
MAGEB2, IL2, G3BP2, SPG11, RHBDL1, RXFP3, PDZRN3, KIF3B, SMYD2, SEC14L5, ZP2, SRD5A3, TBC1D22A, ANKLE2, GPR12, UBC, CST8, MYOM2, PPIA, DKFZP547G183, EFNA2, WDR25, ADCY9, ZSCAN12, HTR1E,
HOXA5, SLC4A1AP, AAGAB, KCNV2, CRB1, CD244, PI4KA, CAST, U2AF2, POLR2J4, SNAI1, ASTE1, SEZ6L, GSG1, HSPA12A, RAE1, VPS50, TMOD1, GMEB1, MAPK4, GNL3L, ESR2, DPEP2, TRPC5, LMAN1

Down-regulated or lower (300):
ZNF174, CAPN10, H4C6, C13ORF41, TONSL, CACNG1, MFN2, HDGF, TMEM132A, RAX, KLHL22, TSSK1B, HDGFL3, TMEM109, ARHGEF17, ENTPD2, CENPO, QRICH1, GIT1, SLIT1, ZNF629, SKIC2, MAPK6, UGP2, SNRPF,
DDX23, DVL3, ZNF207, ATXN7L1, DUSP3, YARS2, PLK3, ALG12, PPEF2, COL6A1, HAUS4, LRRN2, TRPA1, CHRNA5, ROM1, FBXO24, FAM90A1, ARID1A, NRDE2, CYLC1, PHLDA1, MYH15, MYCT1, SBSPON, MBD3,
VSX1, ZDHHC3, RHCE, CALML4, KCND2, ZCCHC14, TEF, UBE2L3, TBC1D5, IGLL1, S100A3, PDX1, ZNF528, SLC25A22, RGS17, SPDL1, TSSC4, OPRM1, TUBA3C, ZNF197, ATF5, PITPNB, DGCR8, ALDOAP2, SBNO1,
SULT2B1, NCAPH2, OR2J3, TM4SF5, POMT1, NCLN, CYP2F1, CASC3, SLC26A6, IGHG1, MTMR10, PTENP1, TM2D3, SF3A3, HSPG2, ACOXL, CUX2, CACTIN, PRKCA, ANKRD2, SLC16A8, ZNF234, TRAM2, MTSS2, ADRB3,
IL12A, RRAS2, SLC19A4P, CYP2R1, ZBTB18, BTBD8, KRT8P12, ACAP2, AGAP2, WBP11, RIPPLY3, DTX4, UBXN6, POU3F2, CFAP43, PROP1, APBB2, ZNF281, EIF5, ZNF219, UTF1, RNF123, TMEM156, RPN1, AVIL,
PCYT2, MAFF, AARS1, IGLV4-60, ANKS1A, WDR77, PAQR5, MPPED1, PPAN, CACNA1A, PSME2, DUOX1, RPLP1, HEXA-AS1, SIGLEC8, MAST2, CACNG4, ZFHX3, VCX2, PIAS2, NAP1L2, POLG, CELF3, PML, TTC27,
PPP1R1A, MST1, FGF5, CLPX, H2BC11, TESPA1, TIGD6, PTGS2, LZTR1, MED20, RNF220, TMEM50A, ZNF248, SLC6A6, RPAP1, TEDAR, ADRB1, NPHP1, TNFSF11, ZPR1P1, POU3F4, TIA1, ZNF384, DELEC1, JPT2,
CDC25A, YIF1B, GPR50, SUV39H1, MFAP3, SUZ12, LRRC61, N4BP3, RAB9BP1, MAG, ATP13A1, H6PD, NAGLU, SHH, ZNF263, MDN1, PSMC2, SGCB, WFS1, ZNF426, DKFZP434C153, CD40LG, MAPK1IP1L, TRIM17, MYH1,
GRIK4, LOC100506469, LIG4, CSN1S1, PSMB6, ATP1B4, HDAC5, TMBIM6, GPR137, ANKRD26, TBK1, CD5L, SMG7-AS1, PTPN21, EREG, QTMAN, SPON2, RXRB, CAB39, FCN2, IL13, HGS, FTSJ1, SNCG, WDR33,
RAD23A, IL17A, MVB12B, DNAH2, HOXC13, GIP, GRM7, SNAP25, ZNF254, SLC25A31, CBLL1, FAM182A, LILRA3, RPL34, KDM5C, TRPM1, TAF2, PHYHIP, OGFOD2, PCDHGA11, ANKEF1, ZNF574, PPY2P, ADM2, SCN4A,
PAXBP1, RELA, CCDC57, TAF4, POMC, S100A13, KIF25-AS1, C8orf44, LSG1, DCAKD, SLC10A1, IQSEC2, PSME4, ZNF385D, HMG20B, WRAP73, CFAP410, GABRG3, PIWIL1, ANKRD40CL, LOC100130354, STX10, PBOV1, BBC3, NKAIN1,
LAMB4, LRRC37BP1, RPP25, EIF2AK2, C9orf40, CDH20, MYBPC3, VILL, IFNA8, ABCB6, AKT1, SREBF2, TTC1, SOX30, DNAJC13, AEN, DIAPH3, CAPZB, CACNA1E, PPP4R4, A1CF, PIK3C2G, KAT8, APOL1, ZFP2
